Set: CPC013 A549 24H-BRD-K05104363-10.0
Species: Homo sapiens
Database: Enrichr library LINCS L1000 Chem Pert
Set type: genes differentially expressed after treatment with a drug or compound
Resource: https://clue.io/

Up-regulated or higher (97):
WSB2, ARHGAP12, EP300, ADCYAP1, NALF2, ZSWIM1, HMOX1, DICER1, HADHA, DNAI2, ARPC2, CLU, CLN3, RASGRF1, RPA1, RGS5, EPRS1, EIF3A, RPAP1, EPS15, CHRNA3, METTL4, DGCR6L, TMEM230, ALMS1,
CASKIN2, RREB1, ESM1, ZWILCH, CDH8, TGM2, ATP6V0E1, DCAF11, CBLL1, DPM2, USP14, NOL3, EDA2R, CD81, PCDH1, LHCGR, CFH, RPL18, TAF9B, TP53BP1, PKLR, NPEPL1, ITGA8, CTRB2, WSB1,
COPE, ALDH9A1, WASHC3, NR3C1, ANKRD12, LOXL1, CDC14B, ERG28, ITPR1, PTK2B, AKR1C3, CLEC1B, KCND3, LOC100170939, ALDOA, WNT7A, IFT74, ZWINT, EPHB2, FRS2, FBLN1, ALOX5AP, IL16, APMAP, IGHM,
DDB1, NOC2L, CDC14A, ELP4, CEP68, NPY, CREB3L1, MPC2, AGFG2, ENSA, FBXO24, TM4SF1, ATG9A, CSNK2A1, REEP4, SLC5A6, IDUA, MIA2, NRP2, ASPN, CNPY4, DCAF6

Down-regulated or lower (79):
ABCC8, ADAM22, ADAM23, ADAM5, ADAMTS7, ADCY2, AKR1C1, ALOX12, ALX3, AMACR, ANXA5, ARF1, ARHGAP15, ARHGAP25, ARHGAP33, ARMC9, ASS1, ATP6V0A4, ATPAF2, AURKA, BCL2, BEST2, BHLHE40, BLCAP, CALU,
CASP10, CCR2, CDC40, CDH4, CEP85, CHD7, CHRNG, CLDN7, CPNE6, CSH1, DAXX, DEGS1, DKC1, DNAJC9, DNAL4, EED, EIF4EBP1, ERG, FAM149B1, FAM215A, FANCI, FBXO11, FOLH1, GAD1, GCNT3,
GFI1B, GHRHR, GMIP, GNAS, GPAA1, GTF2H4, GUCY1A2, GYPB, HCG4B, HGF, HLA-DMA, HLA-DPA1, HROB, IDE, IPO9, ITFG2, JMJD6, LINC01565, OXCT1, PAFAH1B3, PIGH, PMS2P3, PSME2, SGF29, SH3BP5,
STAT5B, TGFBR2, YJU2, ZNF862
